Organism: Homo sapiens
Source: Enrichr library Sciplex Drug Perturbation Signatures 2025
Set type: genes differentially expressed after treatment with a drug or compound
Resource: https://jaspar.elixir.no/

Up-regulated or higher (499):
RAD51B SAMHD1 DNAJC6 ZNF791 DMTF1 SLC35D4 UBE2E2 NMU NALF1 WDPCP XRCC5 COPA GDF15 KLHL22 ACTG1 KAZN ATM FKBP5 ARHGAP42 CCND3 PKP4 CD2AP MYO1D PTPRF MPHOSPH9
YY1 PHF21A KEL NENF CEP128 BICD1 TRPS1 ANKRD33B UGCG SSR2 EDARADD TANGO2 MBD5 DIPK1A TTC1 RPS21 CRPPA FBXL13 NOSTRIN VPS35 GLUL DST SMC4 PCDHB16 ADAMTS6
PRKCH YWHAB BST2 TRIM67 MFSD12 GOLM2 TUSC3 RICTOR MXI1 RAP1B CFAP161 LIMS1 RERG ZNF609 BBS9 NQO2 UVRAG ZC3HAV1 SLC7A6 BIRC6 ADGRB3 EARS2 TMEM164 TUFM TRIM27
CBX4 PROC GTF2IRD1 CAP1 EXOC3L2 COTL1 CALU GFOD1 NUCB1 FAM222B SLC22A23 RPS12 SFTPA2 RAB6A SNAP23 SNX9 TBC1D5 TMEM120B TRMT112 GRSF1 RALGAPB PTPN4 HSPA4L AKR1B10 AP1S2
USP1 PLCL1 TMEM245 RILPL1 CPEB4 TFDP2 MRPL41 NFIA PLEKHA5 LARS1 SASH1 MAP2K5 ALS2 WDFY3 MAP7 MCU RUNX1 MYO3B ZCCHC7 MEF2C EI24 MEF2A SEPTIN6 IGF2R BRD4
RSRP1 RPS6KC1 CLSTN1 TMEM131 IL23R AGR2 APRT FTO MAN1A1 CNOT6 COA1 CPQ UQCR11 ALDH1A1 TRIO KLHL32 COPB1 RRBP1 WASF2 GSTO1 RGS20 KRT81 HBA2 ABCB9 GSE1
MAPRE2 EXTL2 H2BC15 HBG1 HERC2 LONP1 RAI14 UGGT2 SUGCT LYPLAL1 RCOR1 ARHGAP6 SOS1 WIPF3 ZEB2 GDE1 TXN2 USP6NL SLC25A43 RHAG VMP1 SEM1 ARHGEF3 TNIK ACTN4
EFL1 SMYD3 RPL12 COP1 EXT1 SEC13 AQR SH3KBP1 ASCC3 PKM RAB11FIP3 MFAP1 MGST3 NEDD4L BCL2L1 UBB HBE1 ACSL4 UBE2H PGPEP1 TENT4B PLEKHH2 MBOAT2 NCAM2 SYAP1
PEAK1 MACC1 CTSB TFAM TPI1 SIPA1L3 MFGE8 RAPGEF2 CDK19 ORC4 GRB2 NOP56 GMPR ALDH1A2 CPPED1 RPS18 CLINT1 SORBS1 TMSB10 CREB5 ARPC2 GABRG3 PDXK LGR4 SLC39A6
DDX56 RPL10A ZNF367 RNF43 ORAI2 L2HGDH ITGA2B TACC1 SBF2 EHMT2 MAP3K20 OSBPL6 DMXL2 POTEF PIP5K1B FAM178B FHIT SELENOI TBK1 PDZD8 IL16 RHOH CD81 HIVEP3 KIAA1958
RPS8 FAM184A MICU1 FBXW7 GATAD1 ZNF281 PPP1R16B CLYBL AHCYL1 MYH9 TFB1M PCYT1A NBEAL1 USP33 DOCK2 HIBCH CREB3L2 RCHY1 GAPDH SCAND3 KDM5B IL12RB2 PUM1 GPC5 PDSS2
SPRED2 APLP2 GAD1 RPS19 TENM1 ATP2B1 RPS27A BBX MRPL13 BLOC1S6 ZNHIT1 YES1 PTK2B EMP2 ARHGAP28 CDYL CPEB1 RREB1 ANXA11 PICALM RPL4 GLO1 CTDSPL AGK ENOX2
PPP3CA PRR16 TPR IPO7 UNC13A SND1 RAPGEF1 GALNT2 CHD7 PRKCB MYH10 KRT19 ZFR TMCO1 SLK EPB41L2 EDC3 STON2 CLTCL1 SLC30A5 BAZ1B HIF1A R3HDM2 PLD3 CDC42BPB
CALN1 CLEC16A EXOC6B PTK7 CASK PTPRJ FBXW8 ZNF106 ITPR2 NAA15 EIF3H RELN FOXP1 LARP1 YJU2B STAT3 TAF4B OPHN1 MED13L STRBP TNFRSF1B CLIP2 EEF1A2 KYNU KRT18
MAML3 FNDC3B RPS20 KCNC3 RORA CXXC5 ARHGEF12 KDELR2 PPP1R12B ERC1 SLC12A2 RPL37 POLR2L RHD NAV1 HM13 MPV17 RABGAP1L CNTN5 NMT2 WDR44 EHBP1 RERE HMBS CSNK2A2
MDC1 SLC10A7 MTCL1 FLNA PLEKHA8 ATP13A1 ANKRD27 KIAA1328 DNAJC7 SYBU CFAP299 ANO10 SYNJ2 PPP1R14C NMT1 PTH2R CPED1 MKLN1 PDCD6IP PABPC1 SNX24 PPARD SCG3 RPS3 GSTP1
GOLIM4 NDFIP2 CAMSAP2 INVS ELOVL6 ASPH FAM13A NFYC CCSER2 KRT8 GPHN MED15 LONRF2 LRP6 ARPC5L PIK3CB CDIN1 ADGRL1 BCAS3 KIAA0232 MRTFA CSGALNACT2 KIF1B MYCBP2 DMD
GATA2 CCNT1 RPS27 ESR2 HERPUD2 NLK OSBPL8 FN1 PPM1E ADH5 PIBF1 CDC42BPA ATRX UHMK1 RBFOX2 PARD3 PARD3B ZBTB7A UBL4A MCAM ITPR1 BABAM2 NUP62 VPS41 HBG2
PRKN HDGF ECD AHI1 KLHL5 COXFA4 EEF2 AGTPBP1 CDCP1 IGF1R DNM1 EXOC6 PHF20 RPLP2 RHOQ PTPN1 PTGES3 TPST1 KIF5A GNGT1 FBXL2 KIF5B FGF13 SDCCAG8 PTPN12
MICAL2 RPL15 UBAC1 SERTAD2 RAB11FIP1 SPIRE1 ATP5MC3 RBM10 CAMKMT DNAJC5 FYN ENSA LTBP1 ACVR1 TSPAN5 IFI6 ZKSCAN1 GOLGB1 MPRIP SLC35B4 BSG MPP2 TMED9 ST6GAL1

Down-regulated or lower (499):
PHTF1, SHLD2, HIC2, SCMH1, VIM, TBCE, AP3B1, KANK2, KDM4B, LRCH3, AGO3, ANKRD10, WDR59, OSBPL9, RSBN1L, CASP8AP2, TAF1, CALR, HDAC8, SATB2, HEATR1, PRAME, SNU13, MAST2, NEMP1,
NETO2, ZC3HC1, PDE3B, NSD3, PACS1, HUWE1, TAC4, LSM14A, MED13, PDS5A, DNMT1, MACF1, HLCS, HPRT1, RCSD1, BLMH, MARCHF6, ESYT2, RETREG3, POGZ, PJA2, ABL2, CLIC4, CWC27, NSD1,
MAML2, ZRANB2, TAF2, ANLN, ADARB1, CDC42, ARHGAP11A, TPX2, RHOT1, SPIDR, CCDC14, SMG6, WAC, YWHAG, OCIAD1, VAPA, RBM6, SNX8, PCSK6, MAP2K1, ST3GAL3, ZNF451, TFRC, OIP5, MEIOB,
PPME1, FNBP1, GAK, SMURF1, PSMD5, SLC25A36, ETF1, ZNF292, RPL30, ZNF611, SMC3, STXBP5, FAM193A, CDC27, PPP3CC, TAPBP, MDM2, ABCA7, CCT3, ZCCHC8, PARVB, GON4L, MZF1, HERC4, DDHD1,
B4GALT5, ETV6, RAD51C, DNMT3B, PPP2R2D, CANX, IGF2BP3, FANCD2, HNRNPLL, SESN2, LYN, MED12, RPAP2, TBL1XR1, IGF2BP1, SUCLG2, TAOK3, G3BP2, VAC14, AOPEP, ANXA7, EEA1, ARFGAP3, USP32, STAU1,
NR3C1, SBNO2, NFE2L2, EPB41, SLC20A2, DHDDS, MAPK1, GOLGA2, FBXL17, CNOT1, KPNB1, ERCC6L2, DNM2, ABL1, LUZP1, HIVEP1, NSUN4, ACSL3, SMARCA2, NSMAF, QSER1, LRIG1, DARS1, THADA, ESRRB,
TMC6, TOPBP1, CCNY, NGLY1, TMPO, TENT2, PEX14, PEX26, BAZ1A, ZNF148, CHCHD3, PCM1, NRDC, SOS2, NFATC3, DLGAP3, TASOR2, UBR3, LOC112694756, ELOF1, PUM2, HPCAL1, MAP3K2, CYP20A1, JAK2,
ABCC4, MKI67, SAFB, TANK, AP2B1, SZRD1, ITFG1, ATP1B3, MBNL2, CCDC138, AHCTF1, PCNT, FBXO28, DYNC1H1, FUS, DCP1A, PAICS, HERC1, WSB1, THRAP3, BPTF, NUP153, TAF1D, SYNRG, DPH6,
UBAP2, IQCB1, EHMT1, RAB27A, IL13RA1, KMT5B, SCAF8, TIMP1, GPBP1L1, ATP2A2, TYW1, GMPS, EPB41L5, NOL4L, XPOT, SETX, PRKRIP1, LRP8, SRSF10, USP34, TRPM7, MYDGF, NSD2, COMT, MSN,
BZW2, MEPCE, ERCC8, TIAL1, CDC42SE2, DYRK1A, TXNDC11, PPIL2, BMPR2, PPP5C, ANKRD11, RNASE3, HS3ST3A1, BRAF, RCC2, FDPS, CHD4, CHD1, UBE2E1, TUBD1, NLRP1, TTC17, WRN, SREBF2, CAPZA1,
CUL5, ARID1A, RNF216, KIF2A, UBTF, ETFA, OGDH, CASP10, YDJC, HDLBP, PSME3IP1, WDR45, MARCHF3, ZDHHC3, SMARCC2, GABPB2, PDSS1, CREBBP, ARHGAP21, ZMYND8, PTBP3, QRICH1, SLC5A3, RHOBTB3, ZNF518A,
TIAM2, REV3L, R3HDM1, TBL1X, RANBP9, EEF2K, PRRC2A, REEP3, ATF7IP2, ITGB1, CDR2, JMJD1C, MAP4, POLH, DCAF1, METTL16, VEPH1, INPP5B, SPATS2, KCTD11, UBE2N, PDCD10, NCOR1, GRIN2D, GNAQ,
KMT2C, ARL15, BCAT1, APTX, MRPS25, YARS1, BAG6, DNAJC2, CDK12, VIRMA, MSI2, ITGA5, ZNF33A, ADAMTS3, GCLM, ECPAS, ELF2, ACACA, PHF19, MTHFD1L, PPIP5K2, MUSK, PTPN2, NPM1, XPO5,
INO80, LIN9, NFAT5, PHKB, XRN1, SMCHD1, GTF2I, IMMP2L, PBRM1, OGT, YME1L1, XPO1, UBA2, PPHLN1, PPP4R3A, GAB2, RCC1, PTER, INTS6, EIF4EBP1, GLRX3, SMARCC1, DIAPH3, SRP72, EIF2B3,
ARIH1, PUS7, AKAP9, PWP1, BAZ2B, DDX46, SLC7A5, PKN2, SUPT3H, RUFY2, ZNF124, AK1, RHEB, MCCC2, RBM15, HP1BP3, TMEM209, FOXK2, KRIT1, NOP58, SH2B3, DIP2B, PMM2, FDFT1, MAP2K4,
USP25, GNPTAB, GTSE1, RNF115, KANSL1, DRC8, PHF3, GNB1, EIF5B, TOP3A, CARS1, NAP1L1, ZMYM5, METTL8, LIN28B, TNPO3, ZYG11A, SLC25A21, MARF1, SEC16A, CEP350, NUFIP2, GART, FAF1, MLXIP,
PAAF1, HMGCS1, HS2ST1, SNX29, MAN1A2, AFF1, SYNCRIP, PHACTR4, GK5, EPC2, KHDC4, DSCAM, ZSWIM8, MBD4, FNBP4, SCD, CYSTM1, INTS3, DDI2, CUL3, HNRNPR, RFC2, DHX35, TFPI, MRTO4,
MBNL1, TXNRD2, SLC1A5, UBN2, MAPK1IP1L, TCF25, NUP214, UBE2D2, PTPRA, GATAD2A, TJP1, KIDINS220, ZFPM2, TXNIP, TNRC18, HNRNPC, GNPDA1, TRAPPC12, MYB, ITFG2, LDLR, SNAP29, UBE2Z, TANGO6, HSPD1,
UBAP2L, ATP13A3, GGA2, ZNF274, PPP1R9B, GBE1, RBM39, TNRC6A, UPF3A, EIF2S2, SRRM2, CCT8, IKZF1, ZNF207, CRKL, KDM6A, LARS2, MDN1, UBE4B, CLTC, BRCA1, LPIN1, JARID2, AKAP8, WDR43,
SLC16A1, TAF15, DHX15, SENP6, SCN9A, MTMR3, CTSC, TFCP2, NIBAN1, IDH2, GFPT1, HMGCR, SOAT2, EMP3, ASH1L, P2RX1, PPM1D, CIAO2A, TUBB, PRKCA, SLC38A1, FANCA, ABHD2, ESRRA

Gene list: K562 PRACINOSTAT 10NM 24H
